Experiment: linc1612 experiment 165
Species: Mus musculus
Database: LncRNA2Target, expression changes after lncRNA knockdown or overexpression

Genes that go up (112):
- 1700012B07Rik (RIKEN cDNA 1700012B07 gene)
- 4930519G04Rik (RIKEN cDNA 4930519G04 gene)
- 4930525G20Rik (RIKEN cDNA 4930525G20 gene)
- 5430434G16Rik (RIKEN cDNA 5430434G16 gene)
- A230092J17Rik (RIKEN cDNA A230092J17 gene)
- Acot2 (acyl-CoA thioesterase 2)
- Adcy2 (adenylate cyclase 2)
- Arhgap18 (Rho GTPase activating protein 18)
- Arhgef40 (Rho guanine nucleotide exchange factor 40)
- Arid5a (AT-rich interaction domain 5A)
- Arl6 (ADP-ribosylation factor-like 6)
- Arsg (arylsulfatase G)
- Atp1b2 (ATPase, Na+/K+ transporting, beta 2 polypeptide)
- Bag4 (BCL2-associated athanogene 4)
- Blcap (bladder cancer associated protein)
- C230096K16Rik (RIKEN cDNA C230096K16 gene)
- C4b (complement C4B)
- Cd96 (CD96 antigen)
- Cda (cytidine deaminase)
- Clps (colipase, pancreatic)
- Cntnap5a (contactin associated protein-like 5A)
- Col25a1 (collagen, type XXV, alpha 1)
- Cpne7 (copine VII)
- Ctbs (chitobiase)
- Cul4a (cullin 4A)
- Cyp3a25 (cytochrome P450, family 3, subfamily a, polypeptide 25)
- Dcdc2a (doublecortin domain containing 2a)
- Derl1 (Der1-like domain family, member 1)
- Dlat (dihydrolipoamide S-acetyltransferase)
- Dmrt1 (doublesex and mab-3 related transcription factor 1)
- Dmrt3 (doublesex and mab-3 related transcription factor 3)
- Dnajb7 (DnaJ heat shock protein family (Hsp40) member B7)
- Drc3 (dynein regulatory complex subunit 3)
- Ebf2 (early B cell factor 2)
- Eef1a1 (eukaryotic translation elongation factor 1 alpha 1)
- Efna1 (ephrin A1)
- Eno2 (enolase 2, gamma neuronal)
- Ermp1 (endoplasmic reticulum metallopeptidase 1)
- F11 (coagulation factor XI)
- Fbxl14 (F-box and leucine-rich repeat protein 14)
- Fbxl8 (F-box and leucine-rich repeat protein 8)
- Fcgr3 (Fc receptor, IgG, low affinity III)
- Foxa3 (forkhead box A3)
- Fut2b (fucosyltransferase 2B)
- Galnt16 (polypeptide N-acetylgalactosaminyltransferase 16)
- Gbe1 (1,4-alpha-glucan branching enzyme 1)
- Ggcx (gamma-glutamyl carboxylase)
- Gm16523 (predicted gene, 16523)
- Gm2745
- Golph3l (golgi phosphoprotein 3-like)
- Gpc6 (glypican 6)
- Gvin3 (GTPase, very large interferon inducible, family member 3)
- Gzf1 (GDNF-inducible zinc finger protein 1)
- Hoxb4 (homeobox B4)
- Hpgd (hydroxyprostaglandin dehydrogenase 15 (NAD))
- Ift88 (intraflagellar transport 88)
- Il13ra1 (interleukin 13 receptor, alpha 1)
- Kars1 (lysyl-tRNA synthetase 1)
- Katnal2 (katanin p60 subunit A-like 2)
- Lmx1b (LIM homeobox transcription factor 1 beta)
- Lpin2 (lipin 2)
- Lrrc27 (leucine rich repeat containing 27)
- Lrrc75b (leucine rich repeat containing 75B)
- Macroh2a2 (macroH2A.2 histone)
- Mcmbp (minichromosome maintenance complex binding protein)
- Mir9-2hg (Mir9-2 host gene)
- Ms4a4d (membrane-spanning 4-domains, subfamily A, member 4D)
- Msantd3 (Myb/SANT-like DNA-binding domain containing 3)
- Mtmr14 (myotubularin related protein 14)
- Nat2 (N-acetyltransferase 2 (arylamine N-acetyltransferase))
- Ncoa2 (nuclear receptor coactivator 2)
- Ndufs4 (NADH:ubiquinone oxidoreductase core subunit S4)
- Nr1h3 (nuclear receptor subfamily 1, group H, member 3)
- Or2ak5 (olfactory receptor family 2 subfamily AK member 5)
- Or52r1c (olfactory receptor family 52 subfamily R member 1C)
- Phkb (phosphorylase kinase beta)
- Pkia (protein kinase inhibitor, alpha)
- Plscr3 (phospholipid scramblase 3)
- Prepl (prolyl endopeptidase-like)
- Rdh14 (retinol dehydrogenase 14 (all-trans and 9-cis))
- Rgl3 (ral guanine nucleotide dissociation stimulator-like 3)
- Rnf112 (ring finger protein 112)
- Rsph3a (radial spoke 3A homolog (Chlamydomonas))
- Sdha (succinate dehydrogenase complex, subunit A, flavoprotein (Fp))
- Sema4b (sema domain, immunoglobulin domain (Ig), transmembrane domain (TM) and short cytoplasmic domain, (semaphorin) 4B)
- Sfi1 (Sfi1 homolog, spindle assembly associated (yeast))
- Shc1 (src homology 2 domain-containing transforming protein C1)
- Slc19a3 (solute carrier family 19, member 3)
- Spsb4 (splA/ryanodine receptor domain and SOCS box containing 4)
- Sptssb (serine palmitoyltransferase, small subunit B)
- Stard5 (StAR related lipid transfer domain containing 5)
- Suclg2 (succinate-Coenzyme A ligase, GDP-forming, beta subunit)
- Sult1c1 (sulfotransferase family, cytosolic, 1C, member 1)
- Sv2a (synaptic vesicle glycoprotein 2a)
- Syce1l (synaptonemal complex central element protein 1 like)
- Tead2 (TEA domain family member 2)
- Thap11 (THAP domain containing 11)
- Tmcc2 (transmembrane and coiled-coil domains 2)
- Tmem243 (transmembrane protein 243, mitochondrial)
- Trappc8 (trafficking protein particle complex 8)
- Trim3 (tripartite motif-containing 3)
- Trmt9b (tRNA methyltransferase 9B)
- Ttc27 (tetratricopeptide repeat domain 27)
- Uap1 (UDP-N-acetylglucosamine pyrophosphorylase 1)
- Ulk2 (unc-51 like kinase 2)
- Unc93b1 (unc-93 homolog B1, TLR signaling regulator)
- Uxs1 (UDP-glucuronate decarboxylase 1)
- Vmn1r183 (vomeronasal 1 receptor 183)
- Wars2 (tryptophanyl tRNA synthetase 2 (mitochondrial))
- Wnt2 (WNT family member 2)
- Zfp658 (zinc finger protein 658)
- Zfp748 (zinc finger protein 748)

Genes that go down (10):
Zfp640, Rif1, Nol8, Malat1, Zfp704, Pcolce2, Wasl, Kif20b, Lars2, Larp4b
